LJP006 SKBR3 3H-AT-7519-0.37
Homo sapiens, Enrichr library LINCS L1000 Chem Pert

Set type: genes differentially expressed after treatment with a drug or compound
Resource: https://clue.io/

Up-regulated or higher (44):
ADD3 ADH5 AIF1 ALDH5A1 AQP3 BCAP31 BEX3 CD52 CES1 CFB CXCL5 FGFR4 FLNA FXYD2 GNA15 H1-2 HAL HERC6 IFIT1 ISG15 ITPRID2 KCNMA1 LAPTM4B MAOB MCUR1
MSLN MX2 MYO1B NPDC1 NR3C1 NTS OAT PAPSS1 POLG2 PRAME PTPRC RBKS SH3BGRL SKIC2 SVIL TMEM14B TSPAN3 UCHL1 XIST

Down-regulated or lower (58):
- ID2 (inhibitor of DNA binding 2)
- BAZ1B (bromodomain adjacent to zinc finger domain 1B)
- MKNK2 (MAPK interacting serine/threonine kinase 2)
- ZNF22 (zinc finger protein 22)
- OPN3 (opsin 3)
- INSIG1 (insulin induced gene 1)
- NUP62 (nucleoporin 62)
- FAS (Fas cell surface death receptor)
- ZFP36L2 (ZFP36 like 2 zinc finger CCCH-type)
- PTGER4 (prostaglandin E receptor 4)
- CDKN1B (cyclin dependent kinase inhibitor 1B)
- RNASE1 (ribonuclease A family member 1, pancreatic)
- DDIT4 (DNA damage inducible transcript 4)
- GATA2 (GATA binding protein 2)
- RAE1 (ribonucleic acid export 1)
- SCGB2A2 (secretoglobin family 2A member 2)
- BTG2 (BTG anti-proliferation factor 2)
- CCNG2 (cyclin G2)
- HSPA6 (heat shock protein family A (Hsp70) member 6)
- TBPL1 (TATA-box binding protein like 1)
- HERPUD1 (homocysteine inducible ER protein with ubiquitin like domain 1)
- CCN1 (cellular communication network factor 1)
- BAMBI (BMP and activin membrane bound inhibitor)
- TBP (TATA-box binding protein)
- WTAP (WT1 associated protein)
- MGP (matrix Gla protein)
- NET1 (neuroepithelial cell transforming 1)
- AUTS2 (activator of transcription and developmental regulator AUTS2)
- BCL7B (BAF chromatin remodeling complex subunit BCL7B)
- SMAD7 (SMAD family member 7)
- CITED2 (Cbp/p300 interacting transactivator with ED-rich tail 2)
- KRT23 (keratin 23)
- PIK3R3 (phosphoinositide-3-kinase regulatory subunit 3)
- DDAH1 (dimethylarginine dimethylaminohydrolase 1)
- ZMIZ1 (zinc finger MIZ-type containing 1)
- PROS1 (protein S)
- SLC6A14 (solute carrier family 6 member 14)
- MAT2A (methionine adenosyltransferase 2A)
- PTGIS (prostaglandin I2 synthase)
- CSNK1D (casein kinase 1 delta)
- SCGB2A1 (secretoglobin family 2A member 1)
- CD24 (CD24 molecule)
- SGCB (sarcoglycan beta)
- TFAP2C (transcription factor AP-2 gamma)
- CD200 (CD200 molecule)
- MYC (MYC proto-oncogene, bHLH transcription factor)
- HES1 (hes family bHLH transcription factor 1)
- TIPARP (TCDD inducible poly(ADP-ribose) polymerase)
- FOXO1 (forkhead box O1)
- AURKA (aurora kinase A)
- PROM1 (prominin 1)
- CLTB (clathrin light chain B)
- CDCA4 (cell division cycle associated 4)
- ANXA3 (annexin A3)
- HSPH1 (heat shock protein family H (Hsp110) member 1)
- DNAJB1 (DnaJ heat shock protein family (Hsp40) member B1)
- SCGB1D2 (secretoglobin family 1D member 2)
- CHIC2 (cysteine rich hydrophobic domain 2)
